Organism: Homo sapiens
Source: Harmonizome dataset LINCS L1000 CMAP CRISPR Knockout Consensus Signatures
Set type: gene perturbation
Association: gene-gene associations by differential expression of gene A following perturbation of gene B
Measurement: gene expression by L1000 assay

Increased expression (250):
HSPA1A S100P TM4SF1 MEF2C SYNM S100A10 MAN2A1 ADI1 LMO2 SCGB2A2 TGFBI DHRS2 CHST15 KYNU HOMER1 SLC2A1 GBP2 SPINK1 RBMS1 ITGA6 GOLGA8A CA2 SLC38A1 LAMB3 BAG3
IGFBP5 MET CNPY3 APOLD1 GNAS SERPINB5 TACSTD2 OXTR IRS1 OGT MYBPC1 STC2 TSPAN7 PSCA SMAD3 ZBTB35 RPS4Y1 MGLL HHEX ADM DAAM1 CXCR4 ZMIZ1 CPE CX3CL1
HS2ST1 GRB14 GPC3 VCL KRT19 RBM47 PRDX1 GABRE PLAAT3 CHPT1 RHOBTB3 CP IL1RN TFF1 BCAT1 AKR1B10 TPP1 HK2 UGT2B28 FABP4 KRT17 WDR1 HSPB8 TCN1 TENT5A
INHBB EMP1 ARG2 ACTC1 MAP4K4 TFF2 EPHA2 GATM CDA MTUS1 STK10 REEP1 TRIB3 TENT4A CRYAB SLC7A11 RCAN1 SPEN CEACAM6 SLC39A14 FOSB PTTG1IP CTSA ADGRG2 CD55
ZHX2 PDE8B DTNA SLC2A5 VCAM1 FRS2 TGFBR3 PFKP SYCP2 MMD AGR2 KLF6 PXDN MED13 AIM2 UBE3B MNT EZR APEX1 HMGCS2 HELZ VNN1 DDX21 MX1 IL6ST
MAGEA3 ATF3 EIF1AY FXYD5 PRKCA TNFRSF21 MELK RELB MID1 VWF TIMP3 DCHS1 KDM5D NAV2 SETBP1 BCAR3 DPP8 YAP1 HACD3 CREB3L2 LCP1 ATP6V0E1 YTHDF1 MAOB PER3
CLTA RGS5 ARNT2 PMEPA1 TM4SF4 KANK1 TNFRSF10B RASSF2 ANXA3 DIAPH1 SCG5 ANGPT2 HSPA9 SH3BP4 PDLIM5 TBC1D1 MECP2 PRSS8 COPA IGF1R FAM50A DGKD GRAMD2B PHACTR2 HMBOX1
ECM1 ARMCX6 ANO1 GRHPR MPRIP BCAP31 CADM1 DNAJC12 TCF4 GLA PFKFB3 TMEM100 GBP1 ASAP1 RTN4 TIMP4 CPS1 NTRK2 GOLPH3 ALDH1A2 TAF9 RAB7A VPS28 ANXA5 IRAK1
C4BPB SCGB1D2 FAM169A NSA2 CUX1 BACH2 HBEGF AMOTL2 G0S2 AZGP1 ARMCX3 DUSP5 CD93 CD44 BAZ2A UBR4 PLVAP CHST3 SLC12A7 TCL1A APLNR KRT14 IL13RA2 CTSH OXSR1
INAVA POLR3E ANXA10 CTSZ ADAMTS5 APOA1 SS18 ARHGEF7 NDNF PEG3 ATP6AP1 ULK1 MPPED2 SELENOP NUSAP1 THBS4 SLC2A10 MYOF TNS3 PPFIA1 DNAJA3 ELF4 DDX42 IRF8 FOXO1

Decreased expression (249):
NFKBIE, NVL, FIS1, JCHAIN, HMGCS1, CHP1, BPHL, IFITM1, MYB, FAM171A1, CEP15, CD52, CD48, LXN, S100A9, XIC, LGALS1, DEGS1, SLC44A4, SPON1, CLEC11A, ADD3, CRYM, MNAT1, FASN,
PDGFRA, SELENOW, THBS1, IKBKE, SNAP25, CCP110, MICAL2, IL7R, COL4A5, SDC1, HAT1, PIGR, CCN5, CFB, SELENBP1, TMEM14B, SNCA, IDI1, CD58, PRKAR2B, WFDC2, CPA3, LAPTM4B, SLC26A2, TUBB2A,
METRN, MSRB2, HLA-F-AS1, NME4, MTERF3, POU2AF1, MSMO1, MRPL23, S100A8, POLR2L, CCL5, DDR2, CXCL1, ROBO1, RPL36, LSM5, ACP5, SLC5A6, PTGER4, NTS, GCA, SYBU, DNPH1, RAPSN, OLFM4,
CD177, IGFBP2, SLC25A12, NSG1, APOBEC3G, CLEC7A, TM7SF2, MMP9, LTF, ID1, PPIE, RNASE1, NDUFA7, CACNA2D2, EHF, ADAMDEC1, POLR1D, DPM3, ADH1C, ORC4, RASGRP1, SDHAF3, HLA-DRB1, SLC4A4, GPR137B,
TFEC, SF3B5, MPO, TSNAX, ASRGL1, SOSTDC1, RBM3, UCHL1, CST7, NINJ2, TXNIP, FADS1, LYN, CYCS, PTP4A1, PIK3IP1, CTNNB1, CAVIN3, GNPTAB, PRR5, FGGY, UQCR11, TICAM1, CYP1B1, REPIN1,
VWA5A, BIRC5, ADH1B, PAK1, CYP51A1, CES1, EPHX1, PECR, ASCL1, CXCL12, SLC15A2, GPA33, GALNT11, ATP12A, WFDC1, PLEKHJ1, TSPAN4, NRGN, INHBA, CD69, SQLE, EDEM1, CD1A, TCEAL9, GREM1,
NUTF2, PDCD4, CXCL14, ALDH1A1, TOMM22, HBD, MYLIP, CRELD2, DPEP1, TFDP2, SERPINI1, SIVA1, SPTSSA, ORC5, TNFAIP3, PTGDR, TBXA2R, MYH10, NCAPD2, ANO10, PCSK1N, ATP5F1D, RAB38, NELL1, TUBA1A,
ZNHIT1, RARRES1, RPL13A, KLRB1, MME, PYCARD, CD8A, GADD45G, LDOC1, TENT5C, BAMBI, HMGN4, H2AC25, POLR2G, EIF2D, LRRC17, TIMM22, DCN, SCGB1A1, QTMAN, BCL11A, AIF1, STMN2, AXL, PACSIN3,
PID1, COPS6, BUD31, DHCR24, CD2, H1-2, CD8B, GALNT1, CD59, PSTPIP2, AMACR, ZNF184, CD38, TMEM231, IDH2, PSIP1, RPS17, SYT1, NPEPL1, LRP3, RRAS2, SDF2L1, BSPRY, SUCLG2, GPX4,
ADA, LAMP3, CDK14, APOBEC3C, NMT2, CD84, LPAR1, ICA1, ISOC2, BSCL2, ADGRE1, NDUFB1, PRKCQ, GUCY1B1, CSTA, LSM4, TXNDC9, DGKZ, ERLIN2, SULF1, THOP1, LRRC15, GINS1, AP3M2

Gene list: HSD17B3
hydroxysteroid (17-beta) dehydrogenase 3. This isoform of 17 beta-hydroxysteroid dehydrogenase is expressed predominantly in the testis and catalyzes the conversion of androstenedione to testosterone. It preferentially uses NADP as cofactor. Deficiency can result in male pseudohermaphroditism with gynecomastia. [provided by RefSeq, Jul 2008] (NCBI Entrez Gene Database, 3293)
Link: https://ncbi.nlm.nih.gov/gene/3293
